Organism: Homo sapiens
Source: Enrichr library L1000 Kinase and GPCR Perturbations
Set type: genes differentially expressed after knockdown, knockout, mutation or overexpression of the named gene
Resource: https://clue.io/

Up-regulated or higher (300):
INSL6, ATG4A, SMCP, SLC8A1, CRY2, ATPAF2, PRAMEF12, CCDC30, TSKS, RPL3, NPC1L1, EPO, HERC3, BTRC, PAX3, DDX24, LOC441601, ARL15, PLA2G6, USP29, ENOX2, ADRA1A, SLC38A7, DRD2, CHRNA6,
MTM1, MGAT3, HIF1AN, BLTP1, CYLC1, SYT13, LOC440792, UNC5C, CSN2, SIRT4, PHF20, ITGB1, JPH2, RNF122, AP3S2, PIN1P1, PNPLA4, SPIN2A, BRAP, SCAND2P, PHKA2, TRPV5, CLEC4M, PI4K2A, TMEM242,
PTPRJ, TEX41, PICALM, HMGB1, BAZ2A, HLA-DRB4, SHOX, KLHL35, GRHPR, CCDC82, PABPC1, NR5A1, PCDHB8, CHRNB4, CPEB3, OCM2, SH3GL1, B3GALT5, ADPRH, KIF17, NR2F6, GK2, ZFTA, NOS1, AMACR,
RSPH14, ZBTB11, BNC1, C6orf15, GNRHR, SBNO1, OR7A10, SNX3, ACSBG2, INHA, NACA4P, OR10H2, COX6C, SLC6A16, MARK2, FSCN3, KLHL20, PRRC2C, FOXD2, SHCBP1L, RNF7, CNOT4, LINC01587, ITGAX, SLC2A4,
REL, ZNF205-AS1, CSN1S1, THRA, RGS14, MYCT1, CRYGA, MINK1, NOX3, ANP32CP, CYP2U1, ZKSCAN8, DDO, IZUMO4, ABCD1, APOOL, TCP10L, SPTBN5, MYO1A, ATF7, RPL29, DISC1, SOCS7, NAA60, KNL1,
RPL24, PDGFB, CPNE3, DENND2A, USP46, ARHGEF11, BTG4, KIF25-AS1, FAM163A, WNT6, TMEM8B, OR1G1, CIITA, RFPL3S, ABCB9, KLRG1, VDAC1, TRMT1L, KDM8, DMPK, AKIRIN2-AS1, OR2H1, ZZEF1, EDA, HCG4B,
PLEKHA8P1, HERC2P3, CDC40, TBC1D1, ZNF235, UBQLN3, PNPLA6, MEAK7, CMA1, SLC49A3, DAZL, MUC8, CPT1A, SLC66A3, TPT1, HTR1A, CYP19A1, RRH, DIAPH2-AS1, CNNM2, CDKN2D, ARHGEF38, EPB41L4A, MAGEB3, RARS2,
GIT2, GRK4, CRTC1, HECW1, CLEC16A, CPLANE2, YTHDC1, CLTCL1, MPP2, CERNA1, PDPK1, CCDC186, H3C12, OSGIN2, INO80D, CBX8, UBE2W, HTR3B, HOXA3, KRT75, S100G, DNAJC16, HOXA2, RAB7A, SIK2,
LPCAT3, NPPC, TULP2, GAGE1, FAM186A, TET3, LCAT, GLB1L, MARK4, SLC25A20, PRR14L, HES2, ASIC3, LCOR, BRS3, FBXL18, RPL13A, SEMA7A, ADAMTS7, EEA1, DDX4, A4GNT, LZTS1, BCO1, EPB41L5,
RBMXL2, INPP4A, CEP290, BRDT, ADAMTS12, SOX30, MAML3, CACNA1B, CIDEB, PTCD3, TBL2, ABHD8, HIF3A, ZNF335, CD180, TRPM6, ZBTB7A, EDN2, NME8, STARD8, RPS16, MCF2, RBMS3, DKFZP434C153, SIRT3,
GRIN2C, CLK3, LIMK1, GABRQ, SYNGR1, ADAM5, RPS6KA6, PRDM5, NPY6RP, CARD14, SNAPC5, CD4, FBXW10B, RPS28, APBA1, ELL, CDC14A, CYP2C19, GATA2, PPP4R2, NFATC4, GAB1, DGCR11, LOC100130741, IQSEC2,
LOC100506571, BTBD18, ARMC8, ZNF467, ATP1B2, RCVRN, PFKFB4, LATS1, SLC6A5, SIGLEC7, GBX1, PRDM10, OTUD4, TRPC5, FAABTP, C6orf120, LOC646934, FIG4, IMPACT, DNAJC28, AAK1, PCDHGA9, TTC9, ARFIP1, IL5RA

Down-regulated or lower (300):
GLRA3, CREG1, FRMD1, CYP2R1, EXD3, KCNH1, AGAP2, H4C13, GJA8, CEP131, PNLIPRP1, LOC100507164, SCIN, DDR1-DT, P3H3, OSGEP, NKX6-1, KCNK2, ACTR5, ZNF234, INTS7, SAA3P, CTSD, TBX6, GRM8,
GFM1, CELA3A, CEMP1, DCLK2, PRO2964, HNRNPA1, EIF5A2, OR1F2P, PRIM2, CCL11, RPL34, MRPL20, NOVA2, OXA1L, GARNL3, POLG, USH2A, SCNN1D, PPP1R37, YWHAH-AS1, NHERF2, TLX1, IRS4, SRRM1, ETV3,
MSH2, LIMD1, CNPY4, SOX14, RFXAP, PVT1, TUBB7P, OAZ1, CLPS, RFX3, RPS3A, TCL6, TMEFF1, TAF1B, MTNR1A, SLC22A6, RAD51, RBBP9, BRD7P3, BCL2, GHRH, MKRN3, IL9R, FLT4, NPVF,
MECOM, CA8, MYT1, CCNI, CELA3B, RGSL1, SLC34A1, RPL5, TREX2, NUDT7, TRMT9B, CTRC, SLCO5A1, PDC, CD207, MSH6, RPS17, CHRNA4, IL4, EXOSC1, TPT1P8, RPL10A, BTC, ADAMTS2, NIPAL3,
PBOV1, GNPDA1, PMCH, MRE11, RAN, SGCA, GDF5, POU6F1, HS3ST3B1, TEDAR, ADAMTS8, LINS1, KCNK7, HNF1A, CLSPN, CNGB3, DAB1, SMC2, SLC5A12, RRP1, SRPK1, SMAD4, RPL12, MC5R, PRDM9,
KATNA1, PACC1, IGHG1, COMMD4, CTRB2, KIF24, HOXB9, LYZL6, MAGOH2P, C22orf46P, KLF17P1, KMT2D, SSTR5, ZSCAN12, RASGRF1, KLK14, EPHA1, SLC52A1, ZNF221, RPL7, PCDHA2, RPL35A, HAUS6, CHAF1B, GJD2,
CDK5RAP2, CEP97, MNX1, IQCC, ACSM1, LOC100508797, PURG, EFCAB11, ELP6, PPIA, RTEL1, MAG, ZFP64, MTRF1L, SMAD9, DLGAP1, SHH, ARHGAP33, WDR76, SLC13A3, FOXP3, TESPA1, MKRN7P, SMPDL3B, RCE1,
NYX, POLR3F, CACNA1S, TMEM94, NUBPL, NPY2R, DNM1, PAXBP1, KANSL3, MTNAP1, WDR62, ADRB1, KCNQ4, SMG7-AS1, C10orf95, POU6F2, KCNH6, TRMO, USP49, UBIAD1, IFNA5, NDEL1, KCNC2, GP5, HOXD12,
CRYGC, HAPLN2, LRFN3, MSH3, FAM224A, FTL, OR3A1, ATXN3, RPS6, INS, VN1R1, NDUFAF5, EFR3B, EXOC7, RNF8, DTX3, PKD1L1-AS1, MTHFR, GLP1R, ANKRD53, MAP2K7, PPY, ELOA2, ZFP37, GPLD1,
PDCL, TBR1, AZGP1P1, NR6A1, RPL22, FOXRED2, GCM2, RBP3, TUT1, FRMD8, KCNK15, ILF3, URB1, CSNK1G1, KSR1, PRDM13, XIST, GBX2, MAPK8IP2, LMAN1L, PAPOLB, ALX3, GABRR2, HAP1, ZNF484,
ARR3, RPL11, HNRNPR, TAF6L, RIPPLY3, PRSS1, TFAP4, LOC100287483, CRACDL, TMEM39B, POLH, PRELID3A, NGB, KCNMB2, SOX1, TBL1Y, FKBPL, HOXB8, FSHR, SLC22A8, HLCS, E2F1, GART, MIP, IMPG2,
PRKAA2, TACR1, SLC5A2, RGR, LOC57399, MTMR8, SLC25A6, WDR4, PCYT1B, DMC1, WDR59, REG1CP, ID2B, KCNH4, PIDD1, RAPGEF1, SCTR, C19orf73, MAP6D1, ZNF814, HAUS5, HOXD13, CSNK1E, HNF4A, TULP3

Gene list: RIOK2 knockdown 96h MCF7
